Organism: Homo sapiens
Source: Harmonizome dataset GEO Signatures of Differentially Expressed Genes for Viral Infections
Set type: virus perturbation
Association: gene-virus associations by differential expression of gene following viral infection
Measurement: gene expression by microarray

Increased expression (750):
CCN6, PDGFD, TSACC, FADS3, CSE1L, GDF10, SOX13, CAMK1, ZNF672, TUBG1, TAF1B, ZNF263, ZNF729, DOCK9, GNS, PRPS2, PSMA7, RNASEH2C, GLYATL1, ZNF219, ZNF697, KLF13, CAP1, IFT70A, TAP1,
NME1, ICAM1, MT3, KIRREL1, MAP4K2, PEPD, ALS2, PIM1, DLC1, GJB3, AP3S2, AKAP13, BIN1, BRF2, ACP2, CGNL1, RAB7A, GPLD1, DLG3, KRT32, TSPYL1, DDX31, BCAP31, CIITA, ACAA1,
RAB8A, MAP1B, LOC402125, NUB1, UBL4A, NUBP1, IFT46, CTSF, GDI2, RTKN, NGEF, CYP4F3, TATDN3, MESD, SCN5A, RGPD5, RAB27B, ZNRF4, TNPO1, PRKACA, SDC3, NUCLEOLIN, LAT2, STAG1, SPRR4,
ASAH1, AREG, EMG1, PRKACB, BIRC3, ADA, POLB, HECTD2, CCND2, RAB22A, FBXL18, ITGA6, ANXA3, COQ2, USP6NL, PROC, STH, TCL1B, ESRRB, TMEM70, DGKD, NOS1, EGR4, LOC494150, CLIP3,
C1orf198, CD4, ACOT4, EBNA1BP2, SCAMP2, MTM1, UBE2Q1, CCT6A, LZTS2, MYL2, MGAT1, GATA2, BCL2L13, ADGRG5, MCAM, NOTCH2, PPP1R8, IGF1, MT1B, PEX14, TEX264, ACAT1, POMT1, CNOT10, PPFIBP1,
CDK6, P4HA1, LRPPRC, BAG1, BTBD7, TOR2A, TMEM54, ZNF513, PTRH1, GPR61, NUDT10, PRMT9, SLC26A11, ZIC2, EDEM2, VEGFA, NAA15, UTP14C, NT5C2, PRKXP1, TOP3B, SRF, GRAMD1A, HSBP1L1, PRCC,
NUDT8, BRF1, SLC5A6, HSH2D, FLOT1, OSBP, ACOX1, BOLA1, PRKAB2, H6PD, POMZP3, SIAE, ARNT2, RIPOR1, ATG2B, TLE1, CNTN1, RPL7, OR8H1, TPBG, ZNG1A, CKAP4, TRPV2, JDP2, CDH5,
LFNG, GDPD5, FES, GCLC, FSIP2, FRG1BP, PSAP, RASGRP2, SNX2, PSMC3, MX1, LOC100130078, CAB39, HDGFL3, GPKOW, MAF, LDB1, SAP18, TNNI2, ARHGAP29, DAXX, GALK1, MTMR3, CA10, RAD9A,
ATOH7, TSHR, ENAM, NEK1, MAP4, CLN3, NXPH3, MTRF1, SCNN1B, GABRR1, IRF2, UBE2W, CGRRF1, PRPF31, DDX24, CHCHD4, ALDH3A2, IL27RA, LGALS9, OTOF, TMBIM4, ASB13, RPF1, SMC6, CREBBP,
ZNF665, ADPGK, LAMB2, RFX2, MORC2, ZNF830, ARL3, SCRT2, WNT3A, CCL28, HDHD2, MAGEB3, OGA, CTDSP1, STIMATE, WDR13, SYNGR2, LAP3, PRMT1, PARG, GMIP, CDC50B, TBC1D17, MX2, ANKRD52,
UBE2D4, IL18RAP, SARS1, OTUB1, HCP5, HTR7, MARCKSL1, TRIM22, FGF16, RB1, RRP1, MT1G, RTN4, TBC1D15, IFIT2, HLA-DQB1, MRPS28, NCAPH, RYR2, XRCC4, KCNQ1OT1, KIFC2, ZNF318, GJA4, FABP5,
SEC13, C17orf58, ZNF410, HDAC1, IRF1, FGFR1OP2, UBE2Z, FUBP1, ZFP37, PYCR1, ZNHIT3, FLJ44896, PPP2CA, CXCL13, SMARCC1, AARSD1, GIPC2, ATP13A3, SLC38A1, RPL8, HOMER3, TOR1B, ZNF224, EBF2, PLA2G10,
MYT1L, ZNF384, LGI2, HAAO, MAP2K4, PIGT, KSR1, CGN, TREX1, CWF19L2, UNC45A, NOS2, ERVH48-1, EHD3, ENO3, BLK, CYP26A1, RSAD2, ID1, IKBKG, KL, HOXD9, CDC123, STAU1, KIAA1191,
IKBKE, RFTN1, DDX6, NXPE1, COPA, KCNMA1, IHH, TOP3A, LOC100653086, TMEM87A, UBASH3A, SHC1, IMPG2, SRP54, INSIG1, RANGAP1, RNF19A, IL11, BTN2A2, ATP2B1, KNL1, EPB41L4B, ZIM3, PBX3, CHKA,
DDI2, DNAH1, NOLC1, PITPNB, PDSS1, PRELID1, TIMM44, TBC1D1, MYO1F, ZNG1E, ADK, FAIM2, GPR108, COL17A1, S100A12, SURF1, KPLCE, STXBP3, EXOSC10, SLC30A5, DPP3, PANK4, RASGRF1, MCPH1, MTX1,
EIF3M, FN1, ADGRB3, STX16, MPP7, RNF168, KDSR, RRAS2, USP39, SCRN3, TMEM63C, SH2D1B, CD2BP2, H2AJ, CCKBR, TCF7L1, F8, GRK2, GLIPR2, SLF1, CRTC2, WDFY1, CHMP6, MRPL14, HSP90AB3P,
GON4L, LNPEP, PTPRE, ITPK1, NOD1, EMP3, RIPK3, RAB24, TPD52L2, PDCD11, DGCR2, PRSS33, PEX13, NES, MARCHF4, APOO, TUBG2, PSMC2, RPL4, TSEN54, MMP11, ZNF780A, POLR3C, FAM111A, DNAJC27,
CLNS1A, BMP2K, SLC3A2, CYP2B6, EFEMP1, CXCL6, RPL15, ANKS6, PARN, ENOX1, TCF25, CMTM7, RABGGTA, PFKFB1, CEP152, ZNF660, ATP2A2, P2RY13, SS18, HDGF, SDHC, PALS1, GBP2, PAF1, SH3KBP1,
SLC44A1, RGS3, CAMK2A, RABGAP1L, AKT2, PGK1, TAF6L, ACTN3, EIF2S2, ABCB10, CD99L2, ARHGEF38, SNRK, FRK, CYFIP1, ARL6IP1, ARFGAP1, PER3, WDR70, CSF1R, BMI1, RTN1, ESR2, COIL, BTC,
JUN, FAAH, PSTPIP2, HGSNAT, TCIRG1, ATP8B4, MYG1, LILRB4, ELOVL5, RGS5, CS, ERAP1, NCF4, HACL2, GNB1, PPARA, CBX6, PLCB4, HORMAD1, MAPKBP1, CD47, HCK, BEST1, F13B, TOPORS,
MAP3K12, FATE1, CD2AP, ZNF292, B3GAT2, FHL1, TTC7A, RIOK3, REXO2, FAH, TUBB, IL18, TRDN, RAB9B, ZNF394, THAP11, LIPA, KCNAB2, LRRC4, PAPSS2, PPARG, TBCB, LAMP2, TOR1A, GGA1,
UCHL5, RAB2A, PRKAB1, RFX4, DVL1, SLC29A4, RELB, SEC63, MRPL12, KLF7, TIAM1, MOV10, BRCA1, VPS13B, ECT2, SERGEF, C19orf53, AADAT, HLA-A, SLC39A4, ADORA1, PSMD3, HS6ST1, GPD1L, TRIM5,
FAT4, OR56B1, NAPB, SIVA1, GDPD3, NEB, CASD1, MTA1, SKIC8, ACAA2, EMILIN2, SYT2, GRIK3, SLC38A2, ALOX5, IQGAP3, OR2L2, XAF1, CASZ1, FYTTD1, DRC7, ADAM3A, NR0B2, PRKDC, PGD,
TAFA1, LAMTOR2, SEC14L2, C12orf57, KALRN, NFKBIE, PURA, SLTM, ASF1B, FAHD1, DSC2, HS1BP3, SLC25A25, ADM, PIF1, ADAD2, OXSR1, RASA1, GSTCD, DDX20, CDKN2A, TRIM46, TOP2B, CXXC4, POLR1F,
PER1, GRIPAP1, IFI16, UGCG, CYP2U1, CD69, STAT3, CYBB, CCL16, INTS7, CAPN7, VAPA, CAMK2G, BSCL2, CHST8, NDUFA3, DAPK2, WEE1, PCNA, PAFAH1B2, RAB30, LRRC32, SRCAP, STK38L, COL2A1,
TRAF1, SEMA4B, BCL6, MBD6, PHF21A, MFHAS1, DST, ERCC5, AFF4, FLT1, TNF, PFKP, ISG15, GAPDH, CCNY, NR4A2, DEAF1, NRTN, ZRANB2, TNFRSF10A, ATP6V1B1, TMED5, PCYT1B, TRIM28, CD81,
PLAT, LMNA, FNDC8, CXCR4, TSPAN18, HSP90AB1, TMEM115, PUM1, SLC11A2, GCN1, RAPGEF2, SHC4, WRN, ZCCHC3, EIF3E, TP53INP2, CAPNS1, JMY, MDGA2, FAIM, ZNF516, BCL3, SETBP1, SELENOT, GOLGA5,
AKAP12, MAN1C1, ITGB8, CCNJL, CLINT1, KATNAL1, ZC3H3, SSTR3, PLOD2, CXCL2, IMMT, NUP107, ADAM8, NDUFB11, INPP5B, BORCS6, SAMD9L, HIP1R, THOC2, NUF2, VAMP4, ANKRD37, TNFRSF10B, TNFRSF8, HMGN1,
BRD2, ACAD8, GRB7, UNC13D, MON2, PPA2, PUF60, SMTNL2, IGBP1, GPRASP3, ACSM3, ST14, TNPO2, MRPS26, QSER1, GNL3L, MAN1A2, GNAS, FOSB, TAF12, SOCS3, PAPOLA, EPHA1, SUMO1, ITGB4,
HGF, CCNT2, GFM1, PNPO, SH3PXD2B, ZNF354C, DGKH, LPIN2, XPO6, SLC35C1, YY1, RPS23, HTATSF1, ZNF143, AMMECR1L, TMEFF1, GBE1, PIP4K2A, TRDMT1, STAMBPL1, MED7, WNK1, SH2B2, FKBP5, NECTIN1

Decreased expression (418):
AKAP5, SETD5, LINC00165, ZNF638, NEDD9, KBTBD2, CEBPD, LY9, C20orf181, UGT2A1, KIAA0087, IFT43, FBXO36, PSORS1C1, CRCP, DUSP1, BBS1, HCG4, PDLIM1, ZNF334, CHD2, F11R, GRK4, C16orf78, ZMYND8,
SLC25A3, DESI2, HAPSTR1, ADAM23, TSC2, FYRD1, CST11, TERT, MYO5B, IREB2, PTPN1, SORCS2, PPP6R3, MYL3, RLF, CDK5RAP1, TCL1A, MEX3C, SFMBT1, ZBED3, BTG4, BRI3P1, TP53INP1, GPX8, ZBTB11,
GLS, MEX3B, FAXC, ZC3H11A, ZFP36, TXNDC11, C11orf58, HTR1A, NPM3, MANBA, IRAK1BP1, ZBTB7C, HAS2, NUP210, RTN2, RAB3A, FAM193B, MS4A6A, SLC10A6, LOC646588, RWDD3, FAR1, ZSWIM5, MED9, TMUB2,
LOC345571, SYBU, RACGAP1, RHPN1, AP1G1, KRTCAP2, ERI1, AP1AR, PRDM10, HIC2, COG4, TAF15, SETD2, ZBTB43, ADAMTS13, SLC16A10, CHCHD6, MLIP, CYP17A1, GALR3, NT5C, CCSAP, CHRNE, GPR82, TENT5C,
MZT2A, GLA, RAB4A, CCDC88B, PHYHD1, STXBP4, GJB4, FAM120A, EP400P1, PDE6C, IRF2BPL, CRYBB2P1, LOC100133091, OR4C46, ZC3H6, SLC9A5, FBXO33, PIGG, FUNDC2, AMD1, HCLS1, FIP1L1, ABHD12, LOC646976, FLT3,
DTX2, DNAH17, MAGEA10, CDC50A, EOMES, ZFYVE26, SCML4, NPAT, SLC7A13, PAPPA, NEDD1, CAMK2D, SFPQ, CD83, FAM20A, CR2, FAM161A, NKTR, TMEM270, EXO1, DIABLO, FHIP1B, FOXE3, PHIP, BCAS1,
ATP6V1D, KIAA0232, LYSMD1, BTN1A1, MTCP1, RERE, CARD14, SPATS1, ATAT1, SUPT5H, TM4SF18, CARHSP1, CASC3, OR5I1, FBXO38, ASAH2, CHM, ZNF41, CHMP3, MAGEH1, CBX3, DDX3Y, UGGT2, KSR2, RNF32,
SUB1, KRT37, ELP2, CLEC5A, HGS, CTSA, TMEM41A, DERL1, ARNT, IARS1, CYBA, PMEL, SPRY3, CCL1, HECTD1, KLF4, OTUD7A, AACS, RASD1, REC8, FTMT, MAX, EHMT2, IRAG1, MEDAG,
OVOL2, DRD4, LDHB, OR2T1, PDPK1, CADM2, ARFGEF2, IGF2R, SPIRE2, CYB561D1, NCOA1, RBBP5, TPMT, NPFF, MADCAM1, RPS6KB1, GLUD1, MYD88, GNG4, BGN, ARMH3, UPF2, FIBP, NFYA, DTWD1,
TRAF4, CYP11B1, LCOR, SEC24A, TOB2, KLHL12, PIAS2, FBXO3, AKAP11, SPTBN1, TRIM13, SDC4, EBF1, PAX8, UBN1, KRT28, HOXA5, YLPM1, USP42, PRELID3A, KIF1A, IL1B, KMT5B, RAP2C, RET,
RBP1, ECE2, CACNA1C, PHF13, SYN2, IL12RB1, DPH3, ARHGAP24, SKIL, TBC1D12, PPM1B, HROB, MLLT10, KCNJ2, RPL27A, IL18R1, AQP6, DNASE1L3, ATXN2L, UBE3A, IRS2, STK17B, ME2, ZNF616, RAB2B,
NPHP1, NUP93, ATP9A, FNTB, TMEM42, SP110, H2AC6, PPM1D, TOX, GRPEL1, RUFY3, ZNF24, MOSPD1, LRRC28, PDYN, UBE2I, BRWD1, PSMD6, CFB, TMEM106C, AGRN, AMHR2, AQP5, ANKRD12, MMP25,
ING1, ATP1A1, PTPRD, RRP1B, ALG13, FAS, ZNF764, PTPRG, CACNA1A, RYBP, TOP1, POU2F1, NDRG2, NR2C2, ST8SIA4, DAP3, PDK4, VEGFB, SCRIB, ITGA5, ZFHX3, PSG1, TTF2, NRP1, RBM33,
KRAS, PDXDC1, SOCS6, SLC25A13, ITPR1, ZDHHC8, SFRP1, TWSG1, PSMD5, RUNX2, ST7, NAV3, JUNB, LRRTM2, MALT1, COL9A1, DENND4A, SNRPB2, SHC2, GIT2, GLIS2, UNC119B, RFWD3, PARVB, THAP1,
BTG2, GABARAPL1, WDHD1, PRMT2, PPP1R12B, KCNAB3, RHOBTB3, MDFI, C1orf105, MAFG, TPD52, MYBL1, CD28, SOX3, ZNF585A, PRPF38B, SLC16A2, HOXA2, TBC1D24, USP30, IPO8, RAP1GAP, HUS1, PLAG1, OXCT1,
FGF12, TIE1, SV2B, IL2RA, TICAM2, MBD1, NDUFA9, TOMM34, ST6GAL1, COL5A1, ITCH, WDCP, WNT2, BRSK2, SLC44A2, FOS, ARFIP1, ALDH5A1, ARPC1A, VPS50, OTX2, RBM6, TAF2, TRIM56, RPS13,
RAD1, NUFIP2, SET, MDM2, KLF6, DMPK, RAPGEF4, PRDM15, APOBEC3H, HNRNPU, CDC25A, CA9, ETV5, AFF2, DMD, MECP2, RGS1, H19

Gene set: Ebolavirus(EBOV)_2day_PBMCs_17725815_GSE8317
Study: GSE8317
Link: http://www.ncbi.nlm.nih.gov/geo/query/acc.cgi?acc=GSE8317
